Set: CPC006 RKO 6H-as605240-10.0
Species: Homo sapiens
Database: Enrichr library LINCS L1000 Chem Pert
Set type: genes differentially expressed after treatment with a drug or compound
Resource: https://clue.io/

Up-regulated or higher (67):
- ADAM20 (ADAM metallopeptidase domain 20)
- ADRB2 (adrenoceptor beta 2)
- AGL (amylo-alpha-1,6-glucosidase and 4-alpha-glucanotransferase)
- ALMS1 (ALMS1 centrosome and basal body associated protein)
- AOX1 (aldehyde oxidase 1)
- ARHGAP12 (Rho GTPase activating protein 12)
- ARID1A (AT-rich interaction domain 1A)
- ATP6V0A2 (ATPase H+ transporting V0 subunit a2)
- B3GALT1 (beta-1,3-galactosyltransferase 1)
- BAD (BCL2 associated agonist of cell death)
- CALM1 (calmodulin 1)
- CASP1 (caspase 1)
- CAT (catalase)
- CCDC92 (coiled-coil domain containing 92)
- CCNC (cyclin C)
- CCR3 (C-C motif chemokine receptor 3)
- CDKL3 (cyclin dependent kinase like 3)
- CDV3 (CDV3 homolog)
- CHML (CHM like Rab escort protein)
- CMAS (cytidine monophosphate N-acetylneuraminic acid synthetase)
- CMPK1 (cytidine/uridine monophosphate kinase 1)
- COX7A2 (cytochrome c oxidase subunit 7A2)
- COX7B (cytochrome c oxidase subunit 7B)
- CPNE3 (copine 3)
- CREBBP (CREB binding lysine acetyltransferase)
- DCTD (dCMP deaminase)
- DKFZP434A062 (uncharacterized LOC26102)
- EPHA3 (EPH receptor A3)
- EPS15 (epidermal growth factor receptor pathway substrate 15)
- FZD9 (frizzled class receptor 9)
- GJB3 (gap junction protein beta 3)
- GUCY1B1 (guanylate cyclase 1 soluble subunit beta 1)
- HNRNPH2 (heterogeneous nuclear ribonucleoprotein H2)
- HUS1 (HUS1 checkpoint clamp component)
- IL17RC (interleukin 17 receptor C)
- ITGA8 (integrin subunit alpha 8)
- KAT8 (lysine acetyltransferase 8)
- KAZALD1 (Kazal type serine peptidase inhibitor domain 1)
- KRT31 (keratin 31)
- KRT4 (keratin 4)
- KRTAP9-9 (keratin associated protein 9-9)
- LARP1 (La ribonucleoprotein 1, translational regulator)
- LDLRAP1 (low density lipoprotein receptor adaptor protein 1)
- LILRB3 (leukocyte immunoglobulin like receptor B3)
- LOC440434
- MAN2B1 (mannosidase alpha class 2B member 1)
- MOG (myelin oligodendrocyte glycoprotein)
- NMT1 (N-myristoyltransferase 1)
- NPY (neuropeptide Y)
- NQO2 (N-ribosyldihydronicotinamide:quinone dehydrogenase 2)
- NR3C1 (nuclear receptor subfamily 3 group C member 1)
- NRIP1 (nuclear receptor interacting protein 1)
- OR10J1 (olfactory receptor family 10 subfamily J member 1)
- P2RY13 (purinergic receptor P2Y13)
- PLXND1 (plexin D1)
- POGLUT2 (protein O-glucosyltransferase 2)
- POU4F2 (POU class 4 homeobox 2)
- PSMD10 (proteasome 26S subunit, non-ATPase 10)
- PUS7L (pseudouridine synthase 7 like)
- RBCK1 (RANBP2-type and C3HC4-type zinc finger containing 1)
- RIMS2 (regulating synaptic membrane exocytosis 2)
- TADA3 (transcriptional adaptor 3)
- TGFBR2 (transforming growth factor beta receptor 2)
- UCP3 (uncoupling protein 3)
- ULK2 (unc-51 like autophagy activating kinase 2)
- ZNF821 (zinc finger protein 821)
- ZNF83 (zinc finger protein 83)

Down-regulated or lower (78):
- ADCY2 (adenylate cyclase 2)
- AKR1B1 (aldo-keto reductase family 1 member B)
- APOE (apolipoprotein E)
- ARF1 (ARF GTPase 1)
- ARHGAP28 (Rho GTPase activating protein 28)
- ASMTL (acetylserotonin O-methyltransferase like)
- ASRGL1 (asparaginase and isoaspartyl peptidase 1)
- ASS1 (argininosuccinate synthase 1)
- BZW1 (basic leucine zipper and W2 domains 1)
- CA4 (carbonic anhydrase 4)
- CARMIL1 (capping protein regulator and myosin 1 linker 1)
- CCDC144A (coiled-coil domain containing 144A)
- CCNB1 (cyclin B1)
- CD6 (CD6 molecule)
- CDC40 (cell division cycle 40)
- CDK12 (cyclin dependent kinase 12)
- CDK6 (cyclin dependent kinase 6)
- CDKN1A (cyclin dependent kinase inhibitor 1A)
- CEP68 (centrosomal protein 68)
- CEP72 (centrosomal protein 72)
- CEP83 (centrosomal protein 83)
- CHD7 (chromodomain helicase DNA binding protein 7)
- CHD8 (chromodomain helicase DNA binding protein 8)
- CHMP6 (charged multivesicular body protein 6)
- CLU (clusterin)
- CROCCP2 (CROCC pseudogene 2)
- CTNNA1 (catenin alpha 1)
- DAP (death associated protein)
- EIF2B3 (eukaryotic translation initiation factor 2B subunit gamma)
- EIF3M (eukaryotic translation initiation factor 3 subunit M)
- EIF4E2 (eukaryotic translation initiation factor 4E family member 2)
- ENSA (endosulfine alpha)
- FAM149B1 (family with sequence similarity 149 member B1)
- FGF5 (fibroblast growth factor 5)
- FNDC11 (fibronectin type III domain containing 11)
- FOXJ3 (forkhead box J3)
- GABRR2 (gamma-aminobutyric acid type A receptor subunit rho2)
- GATA2 (GATA binding protein 2)
- GNAT1 (G protein subunit alpha transducin 1)
- GRM5 (glutamate metabotropic receptor 5)
- GYG2 (glycogenin 2)
- HDAC6 (histone deacetylase 6)
- HEMK1 (HemK methyltransferase 1, mitochondrial release factors N(5)-glutamine)
- HERC6 (HECT and RLD domain containing E3 ubiquitin protein ligase family member 6)
- HLA-DMA (major histocompatibility complex, class II, DM alpha)
- HLA-DOA (major histocompatibility complex, class II, DO alpha)
- HOMER2 (homer scaffold protein 2)
- HTR3A (5-hydroxytryptamine receptor 3A)
- IGFALS (insulin like growth factor binding protein acid labile subunit)
- IGFBP1 (insulin like growth factor binding protein 1)
- IL13RA1 (interleukin 13 receptor subunit alpha 1)
- LINC01565 (long independently transcribed non-coding RNA 1565)
- MAMLD1 (mastermind like domain containing 1)
- MAP7 (microtubule associated protein 7)
- MIA2 (MIA SH3 domain ER export factor 2)
- MMP1 (matrix metallopeptidase 1)
- MTFR1 (mitochondrial fission regulator 1)
- PDPK1 (3-phosphoinositide dependent protein kinase 1)
- PLS1 (plastin 1)
- PRDM16 (PR/SET domain 16)
- RAE1 (ribonucleic acid export 1)
- REEP5 (receptor accessory protein 5)
- REX1BD (required for excision 1-B domain containing)
- RXYLT1 (ribitol xylosyltransferase 1)
- SH3BP5 (SH3 domain binding protein 5)
- SLC27A3 (solute carrier family 27 member 3)
- SLC5A6 (solute carrier family 5 member 6)
- SMNDC1 (survival motor neuron domain containing 1)
- SPEN (spen family transcriptional repressor)
- SPSB3 (splA/ryanodine receptor domain and SOCS box containing 3)
- TCERG1 (transcription elongation regulator 1)
- TGFB1 (transforming growth factor beta 1)
- TIMELESS (timeless circadian regulator)
- TIMM9 (translocase of inner mitochondrial membrane 9)
- TRAPPC3 (trafficking protein particle complex subunit 3)
- TRMT5 (tRNA methyltransferase 5)
- UBQLN2 (ubiquilin 2)
- URI1 (URI1 prefoldin like chaperone)
